Organism: Homo sapiens
Source: CM4AI KOLF21J CRISPRi Gene Perturbation Atlas, Harmonizome

Up-regulated genes (206):
A3GALT2, ABLIM3, ADGRF5, ADIPOQ, ADRB2, AIPL1, AMER3, ANKRD33, ANKRD61, ANKRD63, ANO3, APOL6, ARHGAP30, ARHGEF7, ASAH2, AVPR1B, B4GALNT2, BDKRB2, BMP3, C1QL2, CAAP1, CATSPERH, CCNI2, CD36, CD8A,
CDC40, CHRNB3, CIMAP2, CIT, CLK4, CNTF, CNTNAP4, COL4A6, CR1, CRH, CRHBP, CXorf58, CYCS, CYP2C18, CYP3A4, DAPP1, DDI1, DENND2A, DHDH, DNAJC5B, DUSP29, EFHB, ELF4, EML1, EOLA1,
EVI2A, FAM90A26, FBXL8, FGF4, FKBP1A, FOXA2, FXYD1, GABRQ, GABRR2, GFAP, GGN, GH2, GNGT2, GOLGA8A, GOLGA8H, GPR50, GSG1, GSTM2, GYPB, GYS2, H4C14, HCRTR1, HES3, HGF, HLA-DMB,
HLA-DPA1, HPR, HRH4, HS6ST2, IL17B, IL21R, IP6K3, IQCM, IRAG2, IRF1, IRS4, ITGAX, KCNMB1, KHDC1, KIF27, LAPTM5, LBP, LCA5L, LDHD, LMOD3, LOC124906892, LRRC3, LRRN4CL, MAP3K7CL, MAPK15,
MBD3L3, MIF, MNX1, MOBP, MRM1, MS4A4E, MTNR1B, MUCL1, MYF6, MYO1F, NAT16, NCBP2AS2, NFAM1, NHERF4, NMBR, NOBOX, NPIPB9, NRIP2, NSMAF, NSUN7, OC90, OR10A5, OR2L2, OR7D2, OTUD6A,
PADI6, PCDH20, PCDHGA11, PCDHGA3, PDCL2, PEX3, PLCXD3, PLEKHG2, PNPLA1, POFUT3, PRB2, PRELP, PRG2, PROZ, PRR22, PRSS53, PRUNE2, PTGER1, PTPRC, RAB1A, RASGRF1, RFPL2, RGS8, RHO, RNASE6,
SCIMP, SCN2B, SCRN3, SDR16C5, SEL1L2, SH3BP2, SHC4, SHISAL2A, SIK1, SLC25A34, SLC35F4, SLC6A17, SLC6A19, SLC9A6, SMIM18, SNRNP25, SOX18, SOX7, SPATA31G1, SPI1, SPINT4, STK10, STRIT1, TAF10, TAF9B,
TAS2R39, TBX6, TDRD1, TDRD6, TEAD1, TFF3, TMOD4, TOMT, TOR1B, TRAF3IP3, TRIM74, TRMT11, TRPV2, TTC9B, UBE2L5, UBR3, UPK1A, VCX3B, VPS41, VWA3B, VWA7, WAS, WEE2, WFDC6, WNT2,
WNT4, WWC2, YIF1B, YPEL4, ZNF705A, ZNF835

Silenced gene: CERS6
